Set: facioscapulohumeral muscular dystrophy DOID-11727 human GSE36398 sample 672
Species: Homo sapiens
Database: Enrichr library Disease Perturbations from GEO
Study: GSE36398
Set type: genes differentially expressed in disease samples or models against controls
Resource: http://www.ncbi.nlm.nih.gov/geo/

Up-regulated or higher (314):
DDAH1, PPDPFL, TNNC2, NPNT, CD68, SERPINB9, SH3BGRL, FHL5, SLFN5, CNN3, ASB15, NCOA3, IGSF6, RFX5, HMGCS2, RND3, ECRG4, PPP1R27, DPY19L1, SNORD115-41, RASSF5, LY75-CD302, FCRLB, THBS4, S100A11,
GADL1, MYLK, OR51D1, SLC38A4, LINC01165, ACTC1, CR1, CILP, ARHGAP28, CPE, NAMPT, PPA1, RUNX1, SCFV, JUNB, PDGFRA, KRTAP9-1, ADAMTS19, CCNA1, HAUS1, TAS2R39, ALOX5AP, FAM184B, EHHADH, TPPP3,
CD24, PDZD11, ZFP36, AQP9, KY, TNC, PELI1, FAM216B, MIR198, GPC3, MYH8, BCL2L1, TGFBR2, SPARC, ZDHHC14, PLAC8, CISH, ADH1B, UCP2, IGHG1, COL1A1, RPS4Y1, TMT1A, C2CD4B, LAPTM5,
CMKLR1, CHST15, IQGAP2, APOBEC3C, CIDEC, C3, H3C1, PRR32, CCL18, IRX3, NCF2, CYP1B1, LMNTD2, OSMR, CD99, F3, ADGRL3, COL14A1, CXCL9, ALDH1B1, SLC67A1-AS, SPP1, USP9Y, HYAL4, MCAM,
EVI2B, SH3RF2, LYVE1, RBM47, SCUBE2, UGT3A1, FOS, LOC100133267, GDA, FCGR2A, LCP1, SNORA19, MS4A4A, CCL24, CIART, RPP40, SLC25A33, CCN2, PLEKHA1, LGMN, DSTNP2, PDE5A, NKG7, DOCK11, GZMK,
MAFB, TAGLN, TMEM176A, CDH20, FLJ45825, TMSB10, CCL5, DUSP1, APOBEC2, NPY1R, RUBCN, PRKCB, IGFBP7, NR4A1, DUSP10, DYNC1I1, PAMR1, ANKRD1, CLSTN2, NQO1, OR4S2, FGF6, NOVA1, LOC100129312, ANXA2,
PER1, LINC00537, OR5M10, ZNF503-AS2, TLDC2, CFH, PER2, DAAM2, CNN1, POSTN, DNAH11, CSF3R, PRAMEF2, TTTY14, ATRNL1, MAP1B, FST, AOX1, SAR1B, F13A1, LOC100506571, THEMIS, CPPED1, SLC16A6, DDX3Y,
RGS10, REG1A, F2R, PHEX, ABRA, ITGAL, FCGR3A, MFAP5, TULP4, CCDC144CP, FAM106C, MAP2K3, PANX1, RNASE1, EPB41L3, FABP7, CALD1, SNORA62, ENPEP, KDM5D, DCLK1, LYZ, MYH11, MEGF10, GYPB,
RGS4, MFAP4, SLC16A9, ERAP2, PCDHB1, TPM4, PDE11A, MYL11, S100A8, IL12RB2, TMSB4XP6, PHKA1, PRUNE2, SRGN, STATH, RGS2, SEC24A, SNORD114-2, CD53, NME9, SNORA3A, MIR145, EIF1AY, C1QB, CAB39L,
FLNA, MIR1-1, NNMT, NR4A3, SDCBP, ACTG2, CD163, ACTN1, MGST1, DAB2, COL3A1, DIAPH1, PKM, CSRP1, MS4A6A, EGR1, SIK2, TDO2, CPED1, ACTA2, CARD6, MYADM, SNORD50B, METTL21EP, UTY,
C3AR1, FN1, ZNF273, PRAMEF14, CXCL10, CHRNA1, RBPMS, CAP1, ADAMTS9, PARP15, IGLJ3, FLJ16171, ITK, ASB9, H2BC14, ZFY, LAMA4, AK1, CTSS, CIB2, SNX7, FLJ36840, VTRNA1-1, SNORD116-1, EFEMP1,
PTGFR, PLAGL2, PTPRC, TACC1, BIRC3, MGP, BTG2, MYBPC2, ZNF847P, IGHD, TNNT2, PDK4, KLF15, TMSB4X, MRC1, SUPT20HL2, MIR34A, CA14, COL1A2, DPT, FMNL2, SKAP2, SVEP1, ANXA1, CCDC80,
FBP2, PDLIM5, PAK1, PLPP1, JCHAIN, IGKV3-20, CD44, PRAMEF4, STEAP4, TXLNGY, IRAK3, SLC38A1, RASSF2, PRAMEF6

Down-regulated or lower (286):
ENAM, FGF11, ZNF169, RPSA2, LINC00328, ZNF622, SIM1, SPRR2F, PFKFB2, RTN3, SLC4A7, SLC16A7, TRIM48, STAG3L4, FIRRM, ZNF677, RPS6KA5, ASB18, AKR1B10, ALPK2, SCN2B, LOC100287896, OSGIN2, PFKFB3, GPD1L,
NT5C2, CHAF1B, ZNF487, GRAMD2B, DLL4, EBLN2, IL1RAPL1, FGF10, ACOT2, NYAP2, KLKB1, HLTF, ZNF485, BDNF, MIR181B2, LOC440173, RASA4, PRSS42P, GSTT1, PIK3R1, CHAD, PLOD2, TRAPPC2, LDAF1, TEX9,
COG6, TIMM8A, XPO4, CCDC141, SPRR2B, OR4F29, PRSS45P, LOC151121, ERV3-1, TRPV3, SLC47A1, RBMXL1, MFSD11, LONRF3, HES1, ADGRA3, ANXA2R, CDKAL1, OXCT1, SLC45A3, CCDC39, SCARNA9L, SLPI, GNGT2, DEPDC4,
SMC2, UQCC5, SLC9A1, PLA2G10, RIPOR2, C12orf75, PCDHB11, IFIT2, FLJ44838, C4orf46, LRP12, RSPO3, BICD1, METTL21C, LOC100132686, MYH7B, ALDH2, FLRT2, TMEM131L, ZNF701, NIPAL1, ELP2, OR10A5, KLHL30, GOLGA6B,
GDNF, MROH7, KDM6A, BDH1, GOLGA6C, NEDD1, PTGDS, IKZF2, HTR2A, PFN2, SNORD25, GCSAML, SLC22A3, NANOGP1, TAS2R43, ANKMY2, ZNF30, H2BC4, ADAMTSL5, ANKRD36, MYOZ2, ATP1B4, RAB30, ARK2N, SAMD13,
IFT25, EXTL1, MYL6B, H2BC21, H3C6, VHRT, CFLAR, MIR181A2, GCNA, KLF12, ANKRD2, SNORA73A, OXNAD1, LDHB, PVALB, CDIN1, COLGALT2, DPYSL3, CDCA7L, IL18, KCNQ5, LOC100134822, CENPV, PRRX1, IHO1,
SNORD21, PROX1, JAK2, GATM, DIO2, CALML6, ANKRD20A12P, CCR3, SCN3B, PCBP4, ZFP2, FRAS1, G0S2, IDI2, TMEM18, CITED2, PAIP2B, CLIC6, KLHL27, HLA-DRB4, SLC1A4, HDIP1, N4BP2, PRRG3, LOC646903,
MYL3, MIR137HG, SLC2A12, GSDMC, CALHM5, SH3BGR, PDLIM1, CPSF4L, HDAC4, PGM3, KATNA1, SGK1, ARRDC3, SNORA64, NKAIN3, ARHGAP44, LGR5, GSTO1, LINC00312, EEF1B2, BCKDHB, PLA2G7, CCDC171, MIR32, DHCR24,
CHML, IFT81, ELAC1, SLC9B1, IGFN1, ACVR2A, PI15, THRSP, CXCL2, LYZL2, KCNB1, TSR2, TMEM120A, HSP90B2P, SLC44A5, ZNF385B, GPLD1, ARHGEF6, SEMA6D, GORAB, LGI1, FEZ2, MIR1-2, KLHDC8B, LBP,
JPX, LIPK, PRICKLE1, GPT2, CLEC2A, CASQ2, TMEM245, SPX, DPY19L4, NEK10, INKA2, ZNF555, TRHDE-AS1, HTRA3, PPP1R1C, DBT, CRIPTO, ALPP, MAD2L1, MROH8, PMEPA1, SLC25A30, LCA5L, CST2, TECRL,
SYNJ2, CNKSR3, CDC42EP3, RBMY1A1, SHCBP1, ADHFE1, SLC67A2, GALM, CYP2J2, H6PD, CTH, NPY6RP, COMMD2, SNORD116-21, TYRP1, TNNT1, FLJ38379, SPATA31A1, SLC41A1, RYR3, CLDN1, ARRDC2, NQO2, HLF, POM121L2,
ZNF100, GPAM, GLIPR1L2, SNORA2B, SLC5A4, GAS2, CFAP61, TAS2R4, ZNF718, HFM1, LRRN1
